Organism: Homo sapiens
Source: Enrichr library LINCS L1000 Chem Pert
Set type: genes differentially expressed after treatment with a drug or compound
Resource: https://clue.io/

Up-regulated or higher (37):
DPF2, APMAP, ASMT, AURKA, ATAD2, EDEM3, B9D2, HLA-DRA, CDC14B, GOLGA1, TMEM230, FAM234B, ENDOU, NOP14-AS1, DKK3, PPFIBP2, ENPP1, EPS8L1, IL16, AGRN, C6orf62, GRWD1, APEH, CASP10, RETREG2,
FAM53B, GFAP, NEU2, EPS15, IL17RC, CASKIN2, RAD54L2, ATP5F1D, STUM, CRB1, KLF6, VIPAS39

Down-regulated or lower (33):
- CAPZB (capping actin protein of muscle Z-line subunit beta)
- DYNLT3 (dynein light chain Tctex-type 3)
- CNOT6 (CCR4-NOT transcription complex subunit 6)
- BTD (biotinidase)
- PRX (periaxin)
- KNOP1 (lysine rich nucleolar protein 1)
- CDK10 (cyclin dependent kinase 10)
- CPNE6 (copine 6)
- GRIN1 (glutamate ionotropic receptor NMDA type subunit 1)
- PCBD1 (pterin-4 alpha-carbinolamine dehydratase 1)
- ECEL1 (endothelin converting enzyme like 1)
- GDPD5 (glycerophosphodiester phosphodiesterase domain containing 5)
- ACBD3 (acyl-CoA binding domain containing 3)
- ARHGAP33 (Rho GTPase activating protein 33)
- HBB (hemoglobin subunit beta)
- KLHL21 (kelch like family member 21)
- CEP57 (centrosomal protein 57)
- UBE2A (ubiquitin conjugating enzyme E2 A)
- FOXG1 (forkhead box G1)
- UBR7 (ubiquitin protein ligase E3 component n-recognin 7)
- EAF2 (ELL associated factor 2)
- RHOV (ras homolog family member V)
- ELAVL1 (ELAV like RNA binding protein 1)
- HDGFL3 (HDGF like 3)
- PRP4K (pre-mRNA processing factor kinase PRP4K)
- CDC6 (cell division cycle 6)
- CCDC92 (coiled-coil domain containing 92)
- GPD2 (glycerol-3-phosphate dehydrogenase 2)
- TLE1 (TLE family member 1, transcriptional corepressor)
- ADGRE5 (adhesion G protein-coupled receptor E5)
- ADM (adrenomedullin)
- TSPAN3 (tetraspanin 3)
- RNMT (RNA guanine-7 methyltransferase)

Gene list: CPC010 A375 6H-BRD-K53423944-10.0
